# CDK1 knockdown 96h A549

Organism: Homo sapiens
Source: Enrichr library L1000 Kinase and GPCR Perturbations
Set type: genes differentially expressed after knockdown, knockout, mutation or overexpression of the named gene
Resource: https://clue.io/

Up-regulated or higher (300):
NR5A1, ZNF674, SLC7A4, AVPR1A, GUCA1A, SAMD4B, SLC2A4, MAPK4, PPEF2, ACOXL, VIM, ZNF839, PXN, SPATA31F2P, FGF18, DNAJC28, RNF216, STMN3, SOCS1, KPNA6, HPS1, RXFP3, KNL1, HCG9, SIGLEC8,
KCNH6, LOC100130354, PCDH11X, ZNF471, MASP2, TAS2R7, SLC9A2, LUZP2, RARS2, MAGEB3, OR2J2, PTTG2, LOC100093698, CHRNB4, MAT2A, INPP5K, EFNA2, TCL6, RABEP2, BAIAP2, PPBPP2, FICD, SP3P, ZNF334, RFXAP,
NHERF2, PCDHGB6, OR11A1, AGBL3, DRD3, IFNA6, PRPH2, INHBC, ADRA1A, RASAL2, SPICE1, LOC100127886, PCDHA6, PHLPP2, ZNF484, PML, CDY1, TAOK2, ZNF749, DLGAP1, ABCC9, VAV2, NABP1, ALX3, NCR2,
ZNF324, OR7E87P, KCNJ4, MAGEB4, CDX4, CLDN11, COL19A1, CADPS, MBNL1, GDNF, ARHGAP1, GALR3, IFNA8, PREX2, TBX1, PTPRB, BPESC1, GPLD1, ZNF614, NR2E3, MAU2, CHRNB3, MMP20, PPFIA3, ADAM18,
LOC57399, ACE, VHL, AFAP1, KLF8, PPP1R3A, MAGOH2P, NHERF4, SIK2, IMPG1, ICAM5, TTC22, EEF1G, PDE6H, SLC25A22, FUT9, TBC1D22A, HRC, DOT1L, GNRH1, DOCK5, S1PR5, KIAA0408, KRTAP9-9, EPRS1,
SLC49A3, GGT5, ZNF205-AS1, FAM13C, PDE12, EXOC6B, OTOF, KRTAP4-7, ZNF81, ZNF576, NPBWR2, FBXO4, NRL, WRNIP1, GHSR, AANAT, ADAMTS9, SSH3, ZBTB3, ZNF157, CPT2, SYCE1L, PLA2R1, GRIN1, PARD6B,
RAB40A, ATP1B4, OR2F2, POLR1G, ZIC4, FKRP, RCVRN, PCDH11Y, COLQ, SIRT4, CYSLTR1, CCDC87, ZNF343, FEZF2, CEBPB, NPHP1, PAFAH2, GRIK4, CR1, ANKRD36BP2, FCGR1A, OCM2, TRAFD1, ZNF234, CLN8,
INSRR, MPL, OR3A1, PAX4, PDZD7, LINC00837, ZBTB7A, TRHR, SLC66A3, PAPOLB, KLHL35, HTR4, FLJ21369, AP4E1, USP22, HEXA-AS1, CACNG1, KCNK13, SLC30A4, GLRA3, ZNF225, TAS2R10, CRX, KSR1, TAS2R8,
PIWIL1, NME8, ANP32CP, OR2J3, GCM2, TAL1, B3GALT5, MEAK7, PHAF1, PI4K2A, PCDHGB5, DAGLA, DGCR5, CACNA1G, H3C12, LOC100131532, SNAPC4, RNF6, ADAMTS20, VENTXP1, LFNG, CASS4, FBXL18, ZSWIM1, OR10H2,
PTPN1, TRIM10, ABCA11P, LOC400084, L3MBTL1, RAD52, LRIT1, MGC4859, SGSM2, ZNF3, IVD, VIPR2, ZNF407, TSPYL2, CACNB1, DENND6B, RAD50, LRRK1, SLC7A5, TRPC5, LCOR, IL10, PTH, PPAN, TRMT44,
CMA1, CARD14, MTRF1L, TIGD6, GPR50, OR2W1, CMKLR2, EEA1, ASCL2, PEX16, FAM224A, JAK3, WNT6, PCDHB17P, LOC100130331, IKBKB, IRGQ, LBX1, LDLRAD4, NAG18, LOC100505960, BCKDK, MROH7, PDC, CLCA3P,
H2AC15, HS3ST3B1, FETUB, ZNF780B, SMIM2, NRP2, USH2A, VENTX, SLC4A10, GADD45GIP1, LINC00588, RAB9BP1, ZNF154, RFX3, ANKS1B, AKIRIN2-AS1, SLC25A30, OR2H1, ZNF613, ADCYAP1R1, KCNV2, ZNF668, CACNA1B, RAVER2, CYB561

Down-regulated or lower (300):
A4GALT, ABCC8, ADAM20, ADAM5, ADGRE3, ADGRF1, ADRA1D, AGFG1, AKAP4, ALDOAP2, AMBP, AMH, APH1B, APTX, ARMC7, ARMCX4, ARR3, ASIP, ASMT, ATAD5, ATF6, ATG10, ATP5MC2, ATP6V1D, BCL2L10,
BFSP2, BICDL1, BRAF, BRF2, BTBD7, BTF3, C11orf16, C13ORF41, C14ORF56, C1orf159, C1QBP, CABIN1, CACNG5, CASC3, CCDC30, CCDC57, CCIN, CCNJL, CCT5, CDC14A, CDC25C, CDK1, CDKL2, CEMP1, CENPM,
CENPO, CEP152, CFAP410, CFAP70, CHD1L, CHRD, CHRNA10, CHRND, CIB2, CLCN1, CLTA, CNGB3, CNPY4, COX10, CRYBB1, CST8, CSTF2, CTNNA3, CYP2A7P1, CYP7B1, DCAF13, DCTD, DHRS7, DHX8, DLX6,
DNAI2, DNMT3L, ECH1, EDRF1, EEF1A1, EPOR, EPPIN, ERAL1, ERCC8, EXD3, EXOG, EXTL3, EZH2, F2, FANCA, FANCC, FBXO22, FRAS1, FRS3, FSHR, FSTL4, GABRR2, GEMIN7, GJA8, GJD2,
GLRX3, GPR135, GPR22, GPR75, GRIA3, GRIA4, GRIP1, GRM1, GTF2A2, H2AP, HCRT, HOXD9, HROB, HSD17B11, IL23A, INSL4, ITGB5, KCNA2, KCNC2, KCNC3, KCNJ1, KCNJ14, KCNJ9, KIR2DS1, KLRA1P,
KRT37, KRT8, KRTAP5-9, LIG3, LINC02249, LOC100288594, LOC100506571, LOC100507284, LOC646934, LOC80054, LPAL2, LPGAT1, LRRC41, MAP1A, MC3R, MNAT1, MSN, MTHFR, MTMR8, MUC8, NACA, NAGLU, NCAPH2, NECTIN1, NOL12,
NOL9, NR2F6, NR6A1, NSD3, NUDT7, NUP214, NUP54, NXF2, OCLM, OCRL, ODF1, OGFOD2, ORC2, ORC5, PARP1, PBOV1, PCDH1, PCDHB11, PCDHGA9, PDE3A, PFN1, PHF8, PIGC, PIGO, PKD2L1,
PLAAT2, PLK4, PMS2P2, POLDIP3, POLG, POP4, POU2F2, PPIA, PPP1R2C, PPP2R5A, PRCP, PSD4, PSG4, PSG7, PSMD9, PTCH2, PVT1, QRICH1, RAB28, RASGRF1, RASSF8, RBM19, RECQL5, RGS6, RIBC2,
RPL21, RPL23A, RPL24, RPL27, RPL30, RPL32, RPL35A, RPL37, RPL41, RPL7A, RPL9, RPLP0, RPLP1, RPS10, RPS12, RPS13, RPS14, RPS15, RPS15A, RPS16, RPS18, RPS24, RPS27, RPS3A, RPS4X,
RPS6, RPS7, RPSA, RRP8, S100A5, SCAND2P, SCN10A, SCTR, SDF2, SDHC, SDK2, SEC14L4, SFRP5, SLC12A3, SLC13A3, SLC19A4P, SLC35F6, SLC66A1, SLC6A11, SMARCC1, SNTG2, SOCS3, SPAG5, SPG21, ST20,
STAMBP, STXBP6, SUPT6H, SUZ12P1, SYT2, TAB1, TASOR, TBC1D29P, TBP, TBX4, TDRD1, TFDP3, THOC5, TM2D1, TMCO1, TMEM50A, TNKS, TNP1, TPT1, TRAV8-3, TRD, TRGV5, TRPA1, TTC21B, TTC38,
TUB, TUBA1B, TUBGCP4, TYW1, UGDH, UGGT1, USP19, VIPAS39, VN1R1, VNN2, WDR83OS, WNT8B, YIPF1, ZCWPW1, ZDHHC6, ZNF143, ZNF16, ZNF253, ZNF280A, ZNF280B, ZNF335, ZNF384, ZNF467, ZNF639, ZSWIM8
